# CPC007 VCAP 6H-BRD-K72504866-10.0

Organism: Homo sapiens
Source: Enrichr library LINCS L1000 Chem Pert
Set type: genes differentially expressed after treatment with a drug or compound
Resource: https://clue.io/

Up-regulated or higher (22):
- ANK2 (ankyrin 2)
- IL22RA1 (interleukin 22 receptor subunit alpha 1)
- PPWD1 (peptidylprolyl isomerase domain and WD repeat containing 1)
- COPS7B (COP9 signalosome subunit 7B)
- TOX4 (TOX high mobility group box family member 4)
- TCFL5 (transcription factor like 5)
- IL12A (interleukin 12A)
- DLEC1 (DLEC1 cilia and flagella associated protein)
- ZNF783 (zinc finger protein 783)
- NOX1 (NADPH oxidase 1)
- ZNHIT6 (zinc finger HIT-type containing 6)
- BTF3P11 (basic transcription factor 3 pseudogene 11)
- BIRC5 (baculoviral IAP repeat containing 5)
- HUNK (hormonally up-regulated Neu-associated kinase)
- NRIP3 (nuclear receptor interacting protein 3)
- TCF3 (transcription factor 3)
- HUS1 (HUS1 checkpoint clamp component)
- SLC27A3 (solute carrier family 27 member 3)
- BNIP3 (BCL2 interacting protein 3)
- CYLD (CYLD lysine 63 deubiquitinase)
- DTNB (dystrobrevin beta)
- NUP88 (nucleoporin 88)

Down-regulated or lower (17):
- ARL4C (ARF like GTPase 4C)
- ATN1 (atrophin 1)
- BABAM2 (BRISC and BRCA1 A complex member 2)
- BCL6 (BCL6 transcription repressor)
- CASKIN2 (CASK interacting protein 2)
- CDC45 (cell division cycle 45)
- CLN3 (CLN3 lysosomal/endosomal transmembrane protein, battenin)
- CREBBP (CREB binding lysine acetyltransferase)
- CYB5B (cytochrome b5 type B)
- DNAH3 (dynein axonemal heavy chain 3)
- DOCK9 (dedicator of cytokinesis 9)
- EPAS1 (endothelial PAS domain protein 1)
- FAT1 (FAT atypical cadherin 1)
- FLNA (filamin A)
- FMO2 (flavin containing dimethylaniline monoxygenase 2)
- GATA4 (GATA binding protein 4)
- HNRNPH2 (heterogeneous nuclear ribonucleoprotein H2)
